# CPC006 RMUGS 6H-4-demethoxydaunorubicin hydrochloride (65)-0.08

Organism: Homo sapiens
Source: Enrichr library LINCS L1000 Chem Pert
Set type: genes differentially expressed after treatment with a drug or compound
Resource: https://clue.io/

Up-regulated or higher (93):
AASS ABR ACKR4 AGO2 AKR1B1 AKR1C3 ALPK1 ANXA11 AP2S1 APOA1 ARID5B ARSD ATP5F1D ATP5MJ BAZ2A BMP7 C11orf71 CA5BP1 CACNA1D CARD8 CCDC144A CCKAR CDC16 CDK7 CGA
CLDN11 CNPPD1 CPSF4 DCAF11 DDX28 DYRK2 ENTPD4 EPS8 ESR1 FOLH1 GTF2H2B GUF1 HACL2 HADHA HMGA2 HTR5A HUNK HUS1 IFNA14 ITGA4 ITGB3 ITGB5 ITM2B KCND3 KCNJ12
KIF18B KRT31 LAP3 LHCGR LONP2 MARS1 MEF2C MPP3 MTHFD2 MYO1F NOP14-AS1 NPBWR2 NR0B2 NR2F6 NRIP3 OR10J1 PGGT1B PLS1 PMP22 PMPCA PNLIPRP2 PPFIBP2 RARB RFX5 SND1-IT1
ST3GAL6 STUB1 SYK TAF6 TAX1BP1 TCF12 TDRD3 TIMM44 TNFAIP8 UBE2C WASHC3 XBP1 ZNF821 ZNF83 ZWILCH ZWINT ZXDB ZXDC

Down-regulated or lower (45):
- AAK1 (AP2 associated kinase 1)
- ABCC6 (ATP binding cassette subfamily C member 6)
- ABHD2 (abhydrolase domain containing 2, acylglycerol lipase)
- AGK (acylglycerol kinase)
- ANGPT2 (angiopoietin 2)
- AP1M2 (adaptor related protein complex 1 subunit mu 2)
- ATP2C1 (ATPase secretory pathway Ca2+ transporting 1)
- BABAM2 (BRISC and BRCA1 A complex member 2)
- BAIAP3 (BAI1 associated protein 3)
- CDK10 (cyclin dependent kinase 10)
- CHIC2 (cysteine rich hydrophobic domain 2)
- CHRNG (cholinergic receptor nicotinic gamma subunit)
- CIB2 (calcium and integrin binding family member 2)
- COL4A6 (collagen type IV alpha 6 chain)
- CRYGC (crystallin gamma C)
- CYB561D2 (cytochrome b561 family member D2)
- DAXX (death domain associated protein)
- DCPS (decapping enzyme, scavenger)
- DENR (density regulated re-initiation and release factor)
- DHRS2 (dehydrogenase/reductase 2)
- DHX38 (DEAH-box helicase 38)
- DNAI2 (dynein axonemal intermediate chain 2)
- DNAJC4 (DnaJ heat shock protein family (Hsp40) member C4)
- DPP3 (dipeptidyl peptidase 3)
- DPYD (dihydropyrimidine dehydrogenase)
- ELMO1 (engulfment and cell motility 1)
- FKBP4 (FKBP prolyl isomerase 4)
- GAP43 (growth associated protein 43)
- GSTZ1 (glutathione S-transferase zeta 1)
- HBP1 (HMG-box transcription factor 1)
- HCN2 (hyperpolarization activated cyclic nucleotide gated potassium and sodium channel 2)
- HGF (hepatocyte growth factor)
- HPCAL4 (hippocalcin like 4)
- KIF22 (kinesin family member 22)
- MYDGF (myeloid derived growth factor)
- MYL9 (myosin light chain 9)
- PIK3R3 (phosphoinositide-3-kinase regulatory subunit 3)
- PSMC6 (proteasome 26S subunit, ATPase 6)
- PTGS1 (prostaglandin-endoperoxide synthase 1)
- SEC63 (SEC63 protein translocation regulator)
- SNHG20 (small nucleolar RNA host gene 20)
- SORBS3 (sorbin and SH3 domain containing 3)
- TFDP1 (transcription factor Dp-1)
- TIMM17B (translocase of inner mitochondrial membrane 17B)
- WDR26 (WD repeat domain 26)
